Gene list: ILK knockdown 96h PC3
Species: Homo sapiens
Database: Enrichr library L1000 Kinase and GPCR Perturbations
Set type: genes differentially expressed after knockdown, knockout, mutation or overexpression of the named gene
Resource: https://clue.io/

Up-regulated or higher (300):
H3C11, GRM7, GRIK2, RGR, RPS8, ADAM18, SAMD14, RPL23, CAPN11, EDA, PRO2012, VHL, SLC4A10, SPICE1, TEX41, PPIAL4A, BIN3-IT1, H2BC3, TMEM144, MAGIX, TRIM62, DCAKD, RAB9BP1, H2AC14, PABPC1,
PDE6C, DNM2, TRIM13, MYL10, TMC7, GFRA2, PPIA, APBA1, IL17A, NEUROD6, HTR6, SEC14L4, IL1RAPL1, GRN, TNFRSF13B, PSG3, UGP2, MYH15, GTF2F1, PDE1C, PCDH11X, AVIL, LMAN2, RBP3, PDC,
LCMT2, H1-5, BPESC1, GTPBP10, ZNF355P, KAT6A, TTC22, SMG7-AS1, SCN11A, CCDC82, LINC00115, CHRD, NIPBL, TACR1, RPL5, TRMT9B, ZNF674, OPRM1, CFAP68, DUX1, CBLB, MYLK3, NOP16, MROH9, GDF11,
LHCGR, KLF17P1, LOC145678, SLC4A5, PTH, AGBL3, PRKN, GRM1, SLC24A2, WSCD2, FAM13C, LOC647070, MFAP3, FLJ13224, IFNW1, CFI, LRRC3, LOC100507164, BCOR, SIRT7, KIFC3, GPR25, ABHD3, LCOR, URB1,
MAPKAPK5-AS1, CNKSR2, HS3ST3B1, TRPV5, BARX2, MAGEB4, KNL1, LOC100131298, RFPL1, HMGXB3, CNTN5, TBX1, FGF20, ZNF157, CDY1, CDKL2, AKAP6, OR3A2, EXOC7, CHRNE, RREB1, NEUROD4, MEF2D, SRRT, POU2AF1,
B3GALT2, FLJ20712, C1orf159, SPATA31F2P, LOC157627, SMG5, NYX, SAA3P, BAZ2A, TP53AIP1, VENTXP1, GARNL3, CDKN2A, LIMK1, SCTR, TLE6, CSNK1D, THAP9, TLL1, KIAA1654, UBXN1, MOG, USP22, DLG4, CTAGE11P,
WRNIP1, TIGD6, B3GALT5, FAM135A, SCAND2P, EPO, CABP1, IGKV1-5, SEMA6C, APOBEC1, HES2, ETV7, CCDC144A, TNR, OR10H2, NOX3, RPL29, LATS1, PCDH11Y, CNPY4, PCDHGA11, PSG2, RBM12B-AS1, ZNF234, H4C7,
LOC1720, KIF24, MYOG, HRH4, GPRC5C, MLNR, NTN1, PDE4DIP, NFYA, F2RL3, LTB4R2, TCL6, TRPC5, PDX1, PHF14, GPR45, ITGB1, ECE1, LMTK1, MGC13053, HMX1, H2AC15, NAT9, LFNG, SNAPC2,
USP49, DDR1-DT, RPS14P3, OR1F2P, ACR, NEUROG3, COQ7, OR7A10, OR7A17, PRX, B3GALT1, FRMPD4, OR7E87P, YJU2B, MGC4859, WDR45B, AKIRIN2-AS1, DIAPH2-AS1, ATXN2L, DPYSL4, RPL7, CROCCP3, RARS2, ADRB1, NPHP1,
SLC25A6, MIP, OR7E19P, CCT8L2, CRTC1, SLCO1A2, RAD21L1, LINC02249, KCNA6, KIAA0408, ZBP1, TBKBP1, RPL18, BAIAP2L2, RPS21, VPS13C, FAM182B, SFRP5, TRAK1, ZFP37, PVT1, MCF2L2, HTR7P1, PSG1, KIR3DX1,
OR11A1, MYCT1, GRM3, CELF3, HOXD9, P2RY1, LRRC37BP1, KCNA2, CRYBA1, CAPN10, USP9X, ANKS1B, MYO7B, GCM2, NDST1, ZNF80, PKD2L2, ADARB2, LILRP2, KRTAP4-7, PIN4, LAMA1, CORO7, NPBWR2, RASGRF1,
RPS6, CYP11B2, MNX1, RPL12, PAX3, POU3F1, CCDC57, ELOA2, SLC6A2, SSTR3, ADGRF1, GPR85, RAB22A, MUSK, CLCA3P, CDK13, ADAM30, RPL22, NIPAL3, PGLYRP4, KCNK7, RPL13A, PPEF2, KIFC1, TBX4

Down-regulated or lower (300):
AAAS ABCF2 ACSBG2 ACTB ADAM20 ADAM5 ADGB ADH5 AFF2 AKAP3 ALDH1L1 ALOX12P2 ALPP AMELY AOC2 AP4S1 APAF1 APBA3 AQP6 ARHGAP28 ATG10 ATP5MC3 AURKC AZGP1P1 BACH1
BAG5 BET1 BPY2 BRF1 BTG4 C11orf24 C3orf36 CA5A CACNG5 CCDC28B CCDC70 CCDC87 CCR3 CCR8 CD101 CD40LG CD6 CD84 CDC14A CDK2 CDK3 CETN1 CHD5 CHRM5 CINP
CLMN COPZ2 COX10 CPLANE2 CPS1-IT1 CRHR2 CRYGC CYLC2 CYP2D6 CYP2U1 CYP3A4 CYP4F2 DCAF1 DCC DGCR5 DHRS7 DMC1 DOCK5 DRICH1 DTX2P1-UPK3BP1-PMS2P11 DVL3 EFCAB6 EIF2B4 EMILIN2 EPM2A
F12 FAM106A FBXW10B FCN2 FGF22 FGF6 FNDC11 FOXE3 FSTL4 GAN GAS8-AS1 GCGR GFI1B GJA9 GLI2 GNL3LP1 GP5 GPC5 GPR107 GPR137 GPR15 GPR50 GSN-AS1 GUCY2C HAL
HAUS5 HCG4B HEXA-AS1 HIF1AN HPN HR44 HSD17B3 HTATSF1 ID2B IGHG1 IL23A ILK INPP5B IRGC IRS4 ITGA2B ITPR2 ITSN1 KCNA10 KCNJ13 KIAA0509 KLHL22 KMT2D KRT35 KRT38
LETM1 LINC00574 LINC01558 LMAN1L LMO1 LOC100131825 LOC100287483 LOC79015 LOXL3 LRRN2 LYZL6 LZTS3 MAB21L2 MAGEC2 MAP7D3 MAPK4 MBOAT7 MCOLN3 MED18 MED6 MIA2 MKS1 MPIG6B MRPS18C MTNR1A
MTTP MUS81 NAT8B NCKIPSD NECAB2 NEUROG1 NOL10 NPAP1 NPVF NUMB NUP188 NUP54 NUP85 NUP88 OCM2 OGG1 ONECUT1 ONECUT2 OPN1SW OR10C1 OR10H3 OR12D3 OR1A2 OR1D2 OR1G1
OR2F1 OR2H1 OR2S2 OR5I1 PACC1 PARL PARVB PCDHA6 PCNX1 PCNX4 PDE12 PDE3B PDE6B PDLIM7 PDZD7 PEPD PFN1 PHAF1 PHTF2 PITPNM3 PKDREJ PKNOX1 PLA2G2F PLA2G5 PMCHL1
PMFBP1 PMS2P1 POLR2I POLR3F POTEKP POU3F3 PPP1R12A PPP2R5A PPP2R5E PRAMEF10 PRAMEF12 PRDM5 PREX2 PRKCA PRM2 PRSS1 PSG11 PTPRN RAB28 RAD51 RBMY2FP RCVRN RDH8 RFC1 RFC2
RFX3 RGSL1 RHBDL1 RIC3 RNF17 RPA1 RPL3 RPS14 RPS6KB2 RPS7 RSPH6A RTEL1 RTF2 SDHB SENP3 SETD3 SGCA SLC22A8 SLC28A1 SLC34A1 SLC45A2 SLC66A3 SMAD4 SMPD1 SNRPE
SNX29P2 SOCS6 SOS2 SPINT3 SRR SSRP1 SSTR4 ST3GAL6 ST7L TACR2 TACR3 TADA3 TAS2R14 TAS2R7 TAS2R9 TCP10L TCP11 TEAD3 TEC THPO TIMP1 TNFSF10 TNS4 TPT1 TRIM3
TSR3 TSSK2 TTTY2 TUBA8 TUBGCP3 UBA52 UBAC1 UBQLN3 UMOD UNC13A USP29 VIPR2 VPS16 YY2 ZBTB7A ZC2HC1C ZCCHC4 ZFR2 ZNF154 ZNF197 ZNF550 ZNF79 ZNRF4 ZPBP ZZEF1
